Organism: Homo sapiens
Source: Harmonizome dataset CMAP Signatures of Differentially Expressed Genes for Small Molecules
Set type: small molecule perturbation
Association: gene-small molecule associations by differential expression of gene following small molecule perturbation
Measurement: gene expression by microarray

Increased expression (98):
ABCB9, ADAM22, AKR1C2, ANGEL2, ARID5A, ARVCF, BAZ1B, BAZ2A, BTRC, C1QL1, CEP295, CERS4, CFLAR, CLTCL1, CNR2, COBL, CWH43, CYP19A1, DAPK3, DDX51, DHRS12, DNAJA4, DNAJB12, DNAJB5, DNMT3A,
DTNA, DUSP2, EPHA5, EPHB2, EPS8L1, ETV1, ETV7, FCAR, FEZ1, FEZ2, FLJ42627, GBP2, GOLGA8A, GREB1L, GSN, H2AX, HEMK1, HFE, HKDC1, HROB, HUWE1, ICAM1, ICOSLG, IDS, ING4,
ITPR2, JAK3, KLHL22, KMT2A, KRT85, LMO2, LRCH1, LRRN3, MARK2, MATK, MINDY1, MTCP1, MUC5AC, NCAM1, NFKBIB, NHERF2, NMT2, NOX1, NR6A1, NTRK2, OGFR, PCDHA9, PDE5A, PGP, PIGQ,
PKNOX2, PLAAT2, PRDM2, PRMT2, PRR5, PTPRF, PVR, RNF125, SCNN1B, SCUBE3, SDHD, SERPINA5, SLC11A1, SLC2A1, SLC39A7, SNX13, TGFB1, TLN2, TNPO2, TYMP, WSB1, XPNPEP3, ZNF362

Decreased expression (96):
- ABCA7 (ATP binding cassette subfamily A member 7)
- ADAM23 (ADAM metallopeptidase domain 23)
- ALPK1 (alpha kinase 1)
- ATAD5 (ATPase family AAA domain containing 5)
- BMP15 (bone morphogenetic protein 15)
- CASP5 (caspase 5)
- CCDC198 (coiled-coil domain containing 198)
- CD101 (CD101 molecule)
- CD70 (CD70 molecule)
- CDH7 (cadherin 7)
- CFAP69 (cilia and flagella associated protein 69)
- CNKSR2 (connector enhancer of kinase suppressor of Ras 2)
- CPED1 (cadherin like and PC-esterase domain containing 1)
- CST1 (cystatin SN)
- CYP2B7P (cytochrome P450 family 2 subfamily B member 7, pseudogene)
- DDN (dendrin)
- DNAH17 (dynein axonemal heavy chain 17)
- DSPP (dentin sialophosphoprotein)
- FGF23 (fibroblast growth factor 23)
- FOXN2 (forkhead box N2)
- GLS2 (glutaminase 2)
- GMIP (GEM interacting protein)
- GPR19 (G protein-coupled receptor 19)
- GRM4 (glutamate metabotropic receptor 4)
- GRTP1 (growth hormone regulated TBC protein 1)
- H2AC14 (H2A clustered histone 14)
- H3C1 (H3 clustered histone 1)
- HAMP (hepcidin antimicrobial peptide)
- IFNA14 (interferon alpha 14)
- IL36RN (interleukin 36 receptor antagonist)
- IL7 (interleukin 7)
- IREB2 (iron responsive element binding protein 2)
- ITGB7 (integrin subunit beta 7)
- KCTD17 (potassium channel tetramerization domain containing 17)
- KDM8 (lysine demethylase 8 (putative))
- KLK7 (kallikrein related peptidase 7)
- LMTK1 (lemur tail kinase 1)
- LY6D (lymphocyte antigen 6 family member D)
- MAGEH1 (MAGE family member H1)
- MFGE8 (milk fat globule EGF and factor V/VIII domain containing)
- MFSD11 (major facilitator superfamily domain containing 11)
- MGP (matrix Gla protein)
- MILR1 (mast cell immunoglobulin like receptor 1)
- MRAS (muscle RAS oncogene homolog)
- MTERF4 (mitochondrial transcription termination factor 4)
- MTSS2 (MTSS I-BAR domain containing 2)
- MXRA8 (matrix remodeling associated 8)
- MYBBP1A (MYB binding protein 1a)
- NBEAL2 (neurobeachin like 2)
- NLGN1 (neuroligin 1)
- NME5 (NME/NM23 family member 5)
- NPIPB15 (nuclear pore complex interacting protein family member B15)
- ODF2 (outer dense fiber of sperm tails 2)
- OPRPN (opiorphin prepropeptide)
- OR2F1 (olfactory receptor family 2 subfamily F member 1)
- OR7E47P (olfactory receptor family 7 subfamily E member 47 pseudogene)
- OVGP1 (oviductal glycoprotein 1)
- PDE6C (phosphodiesterase 6C)
- PICK1 (protein interacting with PRKCA 1)
- PIN1P1 (peptidylprolyl cis/trans isomerase, NIMA-interacting 1 pseudogene 1)
- PKD1L1-AS1 (PKD1L1 antisense RNA 1)
- PMCHL1 (pro-melanin concentrating hormone like 1 (pseudogene))
- PPP1R2C (PPP1R2 family member C)
- PPP1R3C (protein phosphatase 1 regulatory subunit 3C)
- PRF1 (perforin 1)
- PROX1 (prospero homeobox 1)
- RAB40A (RAB40A, member RAS oncogene family)
- RNF39 (ring finger protein 39)
- RPH3A (rabphilin 3A)
- SAMD9 (sterile alpha motif domain containing 9)
- SCEL (sciellin)
- SCGB2A2 (secretoglobin family 2A member 2)
- SERPINB2 (serpin family B member 2)
- SH3TC1 (SH3 domain and tetratricopeptide repeats 1)
- SIRT6 (sirtuin 6)
- SIX3 (SIX homeobox 3)
- SLC16A6 (solute carrier family 16 member 6)
- SLC44A1 (solute carrier family 44 member 1)
- SULT1B1 (sulfotransferase family 1B member 1)
- TAB1 (TGF-beta activated kinase 1 (MAP3K7) binding protein 1)
- TAGLN (transgelin)
- TEAD3 (TEA domain transcription factor 3)
- TENM1 (teneurin transmembrane protein 1)
- TESPA1 (thymocyte expressed, positive selection associated 1)
- TFAP4 (transcription factor AP-4)
- TGFBI (transforming growth factor beta induced)
- TM6SF1 (transmembrane 6 superfamily member 1)
- TMEM140 (transmembrane protein 140)
- TMEM183A (transmembrane protein 183A)
- TMEM212 (transmembrane protein 212)
- TNFSF12 (TNF superfamily member 12)
- TNFSF9 (TNF superfamily member 9)
- TRAPPC14 (trafficking protein particle complex subunit 14)
- USB1 (U6 snRNA biogenesis phosphodiesterase 1)
- ZNF480 (zinc finger protein 480)
- ZNF528 (zinc finger protein 528)

Gene list: etynodiol-6678
